Organism: Homo sapiens
Source: Enrichr library LINCS L1000 Chem Pert
Set type: genes differentially expressed after treatment with a drug or compound
Resource: https://clue.io/

Up-regulated or higher (77):
- AASS (aminoadipate-semialdehyde synthase)
- ABHD2 (abhydrolase domain containing 2, acylglycerol lipase)
- ABR (ABR activator of RhoGEF and GTPase)
- ACAA1 (acetyl-CoA acyltransferase 1)
- ACTG1 (actin gamma 1)
- ADAM23 (ADAM metallopeptidase domain 23)
- ADH5 (alcohol dehydrogenase 5 (class III), chi polypeptide)
- AHNAK (AHNAK nucleoprotein)
- AK2 (adenylate kinase 2)
- AKR1B1 (aldo-keto reductase family 1 member B)
- AKR1C3 (aldo-keto reductase family 1 member C3)
- ANK1 (ankyrin 1)
- APRT (adenine phosphoribosyltransferase)
- ATP6V1C1 (ATPase H+ transporting V1 subunit C1)
- BAG3 (BAG cochaperone 3)
- BHMT2 (betaine--homocysteine S-methyltransferase 2)
- BMAL1 (basic helix-loop-helix ARNT like 1)
- C6orf62 (chromosome 6 open reading frame 62)
- CAPN10 (calpain 10)
- CD3E (CD3 epsilon subunit of T-cell receptor complex)
- CEP76 (centrosomal protein 76)
- CIB2 (calcium and integrin binding family member 2)
- CLN5 (CLN5 lysosomal BMP synthase)
- COL4A3 (collagen type IV alpha 3 chain)
- COMT (catechol-O-methyltransferase)
- CYLD (CYLD lysine 63 deubiquitinase)
- DICER1 (dicer 1, ribonuclease III)
- DNPH1 (2'-deoxynucleoside 5'-phosphate N-hydrolase 1)
- DOCK6 (dedicator of cytokinesis 6)
- DPY19L2P2 (DPY19L2 pseudogene 2)
- EHMT1 (euchromatic histone lysine methyltransferase 1)
- EI24 (EI24 autophagy associated transmembrane protein)
- ELK4 (ETS transcription factor ELK4)
- ERBB3 (erb-b2 receptor tyrosine kinase 3)
- FAM120A (family with sequence similarity 120 member A)
- FGFR4 (fibroblast growth factor receptor 4)
- FSCN1 (fascin actin-bundling protein 1)
- FUBP1 (far upstream element binding protein 1)
- GJB3 (gap junction protein beta 3)
- H2BC8 (H2B clustered histone 8)
- HMOX1 (heme oxygenase 1)
- HUNK (hormonally up-regulated Neu-associated kinase)
- IL16 (interleukin 16)
- IL17RC (interleukin 17 receptor C)
- INVS (inversin)
- IQCH (IQ motif containing H)
- ITGB3BP (integrin subunit beta 3 binding protein)
- ITPR2 (inositol 1,4,5-trisphosphate receptor type 2)
- KAT8 (lysine acetyltransferase 8)
- KAZALD1 (Kazal type serine peptidase inhibitor domain 1)
- KNOP1 (lysine rich nucleolar protein 1)
- LAMA2 (laminin subunit alpha 2)
- LDLRAP1 (low density lipoprotein receptor adaptor protein 1)
- LIMCH1 (LIM and calponin homology domains 1)
- LMX1B (LIM homeobox transcription factor 1 beta)
- NALF2 (NALCN channel auxiliary factor 2)
- NR0B2 (nuclear receptor subfamily 0 group B member 2)
- NR4A3 (nuclear receptor subfamily 4 group A member 3)
- NSUN6 (NOP2/Sun RNA methyltransferase 6)
- OGT (O-linked N-acetylglucosamine (GlcNAc) transferase)
- PMPCA (peptidase, mitochondrial processing subunit alpha)
- PPIB (peptidylprolyl isomerase B)
- PPID (peptidylprolyl isomerase D)
- PPP1CA (protein phosphatase 1 catalytic subunit alpha)
- PTK2B (protein tyrosine kinase 2 beta)
- PTPN13 (protein tyrosine phosphatase non-receptor type 13)
- PYGL (glycogen phosphorylase L)
- RETREG2 (reticulophagy regulator family member 2)
- RNF34 (ring finger protein 34)
- RTN3 (reticulon 3)
- SLC5A6 (solute carrier family 5 member 6)
- SMC1A (structural maintenance of chromosomes 1A)
- ST3GAL6 (ST3 beta-galactoside alpha-2,3-sialyltransferase 6)
- TBC1D31 (TBC1 domain family member 31)
- TCP11L1 (t-complex 11 like 1)
- YIF1B (Yip1 interacting factor homolog B, membrane trafficking protein)
- ZSCAN32 (zinc finger and SCAN domain containing 32)

Down-regulated or lower (44):
- HDLBP (high density lipoprotein binding protein)
- BCL2 (BCL2 apoptosis regulator)
- PLK1 (polo like kinase 1)
- ASMT (acetylserotonin O-methyltransferase)
- ECEL1 (endothelin converting enzyme like 1)
- NPRL3 (NPR3 like, GATOR1 complex subunit)
- ANGPT2 (angiopoietin 2)
- CAMSAP1 (calmodulin regulated spectrin associated protein 1)
- PIK3R3 (phosphoinositide-3-kinase regulatory subunit 3)
- ETV1 (ETS variant transcription factor 1)
- ISL1 (ISL LIM homeobox 1)
- CEP57 (centrosomal protein 57)
- ARHGAP35 (Rho GTPase activating protein 35)
- ARTN (artemin)
- ARMC9 (armadillo repeat containing 9)
- DLGAP1 (DLG associated protein 1)
- ASAH1 (N-acylsphingosine amidohydrolase 1)
- BMP15 (bone morphogenetic protein 15)
- BUB1 (BUB1 mitotic checkpoint serine/threonine kinase)
- DR1 (down-regulator of transcription 1)
- ABHD5 (abhydrolase domain containing 5, lysophosphatidic acid acyltransferase)
- CDK6 (cyclin dependent kinase 6)
- ARID3B (AT-rich interaction domain 3B)
- CAPN6 (calpain 6)
- MOG (myelin oligodendrocyte glycoprotein)
- ATRX (ATRX chromatin remodeler)
- ERG (ETS transcription factor ERG)
- DDR1 (discoidin domain receptor tyrosine kinase 1)
- ENPP4 (ectonucleotide pyrophosphatase/phosphodiesterase 4)
- BABAM2 (BRISC and BRCA1 A complex member 2)
- ARFRP1 (ARF related protein 1)
- ACKR4 (atypical chemokine receptor 4)
- ETS2 (ETS proto-oncogene 2, transcription factor)
- EIF3G (eukaryotic translation initiation factor 3 subunit G)
- CYP1A1 (cytochrome P450 family 1 subfamily A member 1)
- ARHGAP25 (Rho GTPase activating protein 25)
- CNTNAP1 (contactin associated protein 1)
- FOXJ3 (forkhead box J3)
- RAB11FIP2 (RAB11 family interacting protein 2)
- CYP4A11 (cytochrome P450 family 4 subfamily A member 11)
- ATXN7L1 (ataxin 7 like 1)
- CDK10 (cyclin dependent kinase 10)
- P2RY13 (purinergic receptor P2Y13)
- STAMBP (STAM binding protein)

Set: CPC010 HEPG2 6H-BRD-K37393297-10.0
